Organism: Homo sapiens
Source: Harmonizome dataset Tahoe Therapeutics Tahoe 100M Perturbation Atlas
Set type: drug perturbation
Association: gene-drug perturbation associations by differential expression of gene following drug perturbation
Measurement: gene expression by RNA-seq

Increased expression (100):
FN1 PM20D1 FTH1 MCL1 EEF2 SPTBN1 FMNL2 CD55 SMOC1 PITPNC1 ADARB2 RPL7A TBXT CTIF PDLIM5 GDA GRAMD1B RASSF8 CTSL FLNB CYP1B1 ESYT2 AKAP13 TNFAIP3 RPH3AL
FLNA NCOR2 ZEB2 SFTPA2 ANXA2 HSPA8 DOCK4 HERC4 DOCK5 EZR ATP2B1 KYNU TMSB4X SRRM2 DYNC1H1 RAB3B HSP90AA1 NR4A1 PPFIA4 BASP1 MYH9 INHBA SOX4 CTBP2 MAFK
ITPRID2 EIF3A CD109 PPP1R15A RPL3 SH3KBP1 DDIT4 GBE1 ITPK1 SQSTM1 MAP7 CDH13 SLC16A3 CALR NR4A2 NFE2L1 TPT1 RPS17 IGFBP6 LAMA5 TPM3 HLA-A DUSP4 LAMC1 MACF1
ABL2 RNF213 HLA-B HSPA9 EIF4B CD44 RPS3 SVIL RPS4Y1 SMAD2 IGF1R MFSD12 APP MYO10 B2M FNIP1 C1D NTN4 CREB3L2 AKAP12 JUN PRELID2 HDAC4 EXT1 DNAJC5

Decreased expression (100):
PDE4D EFNA5 GAPDH HSPA5 RBMS3 ZC3HAV1 TFPI2 TXNRD1 PDE3A NALF1 ASPH NAMPT RPLP1 HSPD1 NAP1L1 SMYD3 SEMA3A HSP90B1 CXCL8 ADAMTS6 ASH1L MDM2 NRCAM SLC25A5 TMSB10
RPL34 FTL SRGN NEK7 MBD5 RPS24 TAF1D PHLDA1 PABPC1 MFF AKR1C1 S100A6 ATP1B3 DPYD RPLP0 PLCB1 TAX1BP1 VCL DIAPH2 GOLGA4 VDAC1 ADGRB3 PLEKHA5 CANX EIF1
NCAM2 AP3B1 RBM39 ARID4B TFPI ZNF804A PTPRD SBF2 ANK3 PHF20 SCN3A NCKAP5 NUFIP2 RAB10 ATAD1 TM4SF1 LMAN1 NF1 ELL2 PDIA3 AKT3 OLA1 RPS23 PNISR PALLD
PFN1 POU2F1 LIMCH1 PTGR1 LSAMP MAML2 NCOA7 FNDC3B ATP5F1B TNPO1 LUC7L3 TRA2A BCAS3 CHML BIRC6 LPGAT1 TKT DLGAP1 MAP4 MATR3 MON2 PBX1 RHOBTB3 GLIS3 GALNT15

Gene list: Cepharanthine_NCI-H460
Cepharanthine perturbation in NCI-H460 cell line (Tahoe Therapeutics)
